CRCGN008_HEPG2_24H:I01
Homo sapiens, Harmonizome dataset Carcinogenome Chemical Perturbation Carcinogenicity Signatures

methotrexate 20.68 um perturbation at 24 h in HEPG2 (Carcinogenome)

Set type: small molecule perturbation
Association: gene-small molecule perturbation associations by differential expression of gene following small molecule perturbation
Measurement: gene expression by L1000 assay

Increased expression (166):
CDPF1, KIFBP, CNPY3, INPP1, TIMP2, IER3, NPDC1, ADGRE5, IGFBP3, S100A4, TUBB6, ADRB2, CCL2, GLRX, TAC4, MVP, SPAG7, ACOT9, EGF, DNAJB2, CCP110, LGALS8, CHN1, DUSP6, EPHA3,
NPC1, PKN1, DDB2, LAP3, EDN1, SQOR, SPTAN1, ITFG1, ADAT1, RALB, VAT1, MCOLN1, TRIB1, FZD7, PRR15L, BPHL, RAB11FIP2, TERF2IP, SLC38A2, CLPX, ASB8, SRC, MACF1, GADD45A, FAT1,
ARHGAP9, ATP9A, GADD45B, MBNL2, ZNF589, MOK, MICALL1, TEAD3, CLTB, TTLL7, P2RY13, P4HA2, CASC3, IGF2R, ZMIZ1, TGFBR2, SGCB, CYCS, TWF2, AGTR1, CEP57, PBLD, SOX4, CDC42EP3, C2CD2,
PXDC1, MBNL1, NSMAF, MAP7D1, ATP8A1, CTNNAL1, MCM3, KHDC4, CYTH1, ANK3, EMP1, SUN2, JADE1, SLC25A14, C1GALT1, KLHL21, MGLL, LPAR2, AZIN2, TASL, DGKD, SMURF2, MUC13, HOXC6, CD58,
GNAI1, AMOTL2, GPATCH3, CUL4B, STIMATE, CYBRD1, KEAP1, MTHFD2, SLC3A1, GOLT1B, ANXA4, PPARG, SLC35F5, ANO1, SRPX, CDC42BPB, DIP2A, SFXN3, MED15, STOM, BTNL8, HOOK2, AK5, DSG2, NDUFA13,
SH3BGRL3, TLR4, BAD, FLCN, CCNDBP1, PRDX1, PFDN1, CSGALNACT2, ANXA11, BECN1, EIF2B2, PHACTR4, SMG5, CEBPD, EPS8, EP300, VAMP2, ITGA9, JAM3, NIBAN1, DOHH, HMBOX1, ADAMTS5, ABLIM3, SUPT6H,
ATP6V1E1, ELL2, DCK, LSR, IKZF1, WDR47, ARPIN-AP3S2, DCTN1, VPS35, SLC35A3, BLVRA, MTMR2, LAMP5, MYO9A, ZFHX3, MAP3K3

Decreased expression (228):
NT5DC2, CDC20, PLK1, CASP7, PSRC1, ZW10, TCTN1, ANKRD10, ISOC1, HMGCS1, HAT1, PLEKHJ1, CCNB2, ICAM3, CEBPA, DDIT4, DDX3Y, HERPUD1, FASTKD5, RXYLT1, TOP2A, BIRC5, RPIA, LDHD, CCNA2,
HMGCR, DHX29, AURKB, SPAG4, MELK, HSD17B11, LBR, B4GAT1, ITGAE, RBM15B, CCNB1, POLE2, NLRP2B, TLE1, FDFT1, RUVBL1, LAGE3, G3BP1, UBE2C, PSMG1, SLC37A4, RPP38, NCAPD2, SDF2L1, C5,
CBR1, PECR, NFIL3, PGRMC1, LSM6, CDK4, THAP11, SOAT2, TCERG1, USP6NL, IDI1, AKR7A2, KIF11, ALDOC, CHIC2, HSPA14, NIT1, FICD, HSPA8, CDKN3, SLC35A1, ODF2, ECH1, ST6GALNAC2, LRPAP1,
CYP51A1, COPS7A, BCL7C, ABCB6, SLC2A9, MFF, RIOX1, NRIP1, FGFR4, SQLE, TDP1, FNDC11, CETN3, TMED10, PRDX4, TBC1D31, NLRP4, NENF, CRELD2, ZDHHC6, TCEA2, TXNRD3, LYRM1, UPK1A, UBE3C,
MRPS31, PDCD6, PTCD1, DAG1, INTS3, CDCA3, MVK, ANGPTL8, PARPBP, HMMR, SIRAL2, COG4, ENOPH1, PKP1, MSMO1, BUB1B, SLC25A20, GTF2A2, TSEN34, TRIP13, GOLPH3L, DIO3, PUS1, TFDP1, MCM9,
SPRR3, HADH, LMBR1, PSME2, ZNF835, KRCC1, PRUNE1, HEBP1, EXOSC8, HSD17B10, PRMT3, EMC9, LSM4, POLR1G, HOXA11, PYCR1, RNF123, EBAG9, FIRRM, SPC25, PLD3, BLMH, MAPKAPK5, CHEK2, DNAJC15,
EMC2, MYCBP, DPM1, GSTM2, MLEC, CDK1, TMEM260, ELP4, CSTF3, SLC25A13, EBNA1BP2, PPP1CC, C1R, LOC128966622, GPR50, DLGAP5, HYOU1, COX16, CLCN2, PAFAH1B3, SCD, UBE3B, HTD2, SLC35B1, NFKBIA,
STUB1, CFAP20, TTYH1, TM7SF2, NUP93, TPRA1, SPDL1, NDFIP1, LOC102723996, PEPD, SESN1, MVD, TMEM267, TEX28, PIMREG, RPRM, HACL2, MAP3K7, CERS1, SPRR1A, GPD1L, GDPD3, ALG6, BCCIP, EEF2KMT,
TMEM120B, MAP3K12, IFT27, SPRR2B, SLC25A32, TTC12, YBX2, RIDA, ELAVL1, LIN7B, GAPDHS, POP5, ZNRF4, ADGRB2, BCKDK, MMP11, SLC7A5, GPR27, CDC16, FCHO1, HDAC2, AMT, VWA5A, GALR3, MRPS16,
CCNE1, COQ3, INTS8
